Organism: Mus musculus
Source: Enrichr library Ligand Perturbations from GEO
Set type: genes differentially expressed after treatment with a ligand
Resource: http://www.ncbi.nlm.nih.gov/geo/

Up-regulated or higher (246):
1200015M12Rik, 1200016E24RIK, Tcim, 2310076G05Rik, Mir100hg, C9orf72, 3930401B19Rik, Susd6, A130040M12Rik, Abi1, Adam19, Adam9, Adamts4, Akap12, Ampd3, Angptl4, Arl4c, B2m, B4galt5, Bach1, Bcl10, Bhlhe22, Btg1, Btg2, C730026J16,
Casp4, Ccl2, Ccl20, Ccl5, Ccl7, Ccl9, Ccn2, Ccnl1, Cd44, Cd47, Cebpd, Cflar, Ch25h, Clic4, Crim1, Csf1, Csf2, Ctps1, Cxcl1, Cxcl2, Cxcl3, Cxcl5, Cyp1b1, Cyp7b1, Ddit4,
Ddx21, Ddx3x, Dennd2b, Denr, Dpy19l1, Dram1, Dse, Dstn, Dtx3l, Dusp6, E430024C06RIK, Eda2r, Eef1b2, Egr1, Egr2, Eif1a, Ell2, Erdr1x, Ereg, Errfi1, Ets1, Ets2, Ext1, F2rl1, F3,
Fam107b, Fas, Fbxl5, Fgf7, Flrt2, Flt1, Fosl2, Frmd4a, Fth1, Gadd45a, Gadd45b, Gas1, Gbp10, Gbp2, Gbp2b, Gbp3, Gbp7, Gfpt2, Gja1, Gjb2, Glipr2, Glrx, Gm4076, Gm6402, Gm8267,
Hif1a, Hivep1, Hivep2, Hivep3, Hk2, Homer1, Icam1, Ier3, Ifitm2, Ifitm3, Ifrd1, Il11, Il1r1, Il1rl1, Il6, Jak2, Kbtbd2, Klf10, Klf6, Lif, LOC100505027, LOC630855, Lratd2, Lrrc8a, Mak16,
Mapk6, Mcc, Mfhas1, Mmp10, Mmp13, Mmp3, Mmp9, Mt1, Mt2, Nabp1, Nfe2l1, Nfkbia, Nfkbie, Nfkbiz, Noct, Nrg1, Nrp2, Nupr1, Olr1, Osbpl8, Osmr, Pdgfa, Pdpn, Phlda1, Plk2,
Plpp3, Plscr1, Pmaip1, Pnrc1, Polr1f, Ppia, Ppp1r15b, Ppp4r2, Prr13, Psma6, Psmd8, Ptch1, Ptges3, Ptgs2, Ptp4a2, Ptpn12, Ptx3, Pvr, Pxdc1, Rab32, Rab8b, Ralb, Rap1b, Raph1, Rasa2,
Rbpj, Rcan1, Rffl, Rgs16, Rhoc, Rhoj, Ripk2, Rnd1, Rnf111, Zfp26, Rnf150, Rrs1, S100a10, Saa3, Samd9l, Sash1, Sat1, Sdc4, Serpina3g, Sgk1, Sh3kbp1, Sipa1l2, Skil, Slc16a1, Slc25a25,
Slc2a1, Slc39a1, Slc7a2, Slco4a1, Smg7, Smim3, Snhg1, Sod2, Spp1, Spry2, Spsb1, Sqstm1, Srsf5, Stat5a, Steap4, Stx11, Sumo1, Tapbp, Tbx3, Tgoln1, Thbs1, Timp1, Tlr2, Tm4sf1, Tnc,
Tnfaip2, Tnfaip3, Tnfaip6, Tnfsf11, Trim56, Tslp, Txnrd1, U90926, Uap1, Ube2e2, Ubxn2a, Vasn, Vcam1, Vezf1, Wsb1, Ywhaz, Zc3h12a, Zeb1, Zfp263, Zfp36l1, Znrf1

Down-regulated or lower (354):
2210419D22Rik, Ccn5, Tmem14c, Tmem86a, H1f2, Gadd45g, Fkbp9, Anxa1, Tpm2, Hadh, St3gal5, Col4a2, Mff, Fam168b, Psap, Col5a2, Tanc1, Tuba1a, Hnrnpr, Mfge8, Pgrmc2, Mat2b, Gcsh, B4galt7, Actn4,
Rflnb, Cxcl14, Hapstr1, Dnm3os, Mfap5, Smim14, Pdcl, Sephs2, Uqcc5, Tuba1b, Snx17, H1f0, Lgr4, Tmub2, Pdgfrb, Srp14, Ppp2r1a, LOC100503055, Slc1a4, Gdi2, Lmo7, Commd3, Atf5, Maf, Ctbp1,
Acat2, Rps18-ps6, Atp6v0e, Amot, Cbx6, Otud1, Hoxd8, Nexn, Zranb2, Rheb, Tsc22d2, Hoxa10, Cers5, Gm8203, Peak1, Slc38a6, Sumf1, Pgrmc1, Myl9, Impa1, Kank2, Rtraf, Cep170b, Col5a1, Prdx4,
Hmgn1, Atp6v1d, F2r, LOC100504949, Pmepa1, Nbdy, Dnajb9, Nptn, Ski, Bag6, Cdc123, Thbd, Nckap1, Hypk, Col6a2, Pgk1, Ajuba, C78339, Foxn3, Eef2, Adgrl2, Cav1, Grsf1, Csrnp2, Fzd7,
Gpx8, Man1c1, Heatr5a, Pdgfc, Tceal8, Dennd4a, Rnf26, Zfp251, Gm12508, Kdelr1, Pls3, Acvr2a, Rps27rt, Ldha, Myh10, Slc25a24, Cst3, Ss18l2, Cavin2, Brk1, Zfc3h1, Fat4, Cdk8, Mxra7, Tubb2b,
Atp6ap2, Herpud2, Dhrs3, Rnf145, Efemp1, BC094435, Cdkn1b, Pkig, Cd24a, Mrps18c, Farp1, Vdac2, Hoxc4, Rab31, BC031181, Rplp0, Wasf1, Tmem64, Rin2, Pmp22, Adnp, Flna, Atp6ap1, Ctif, Dkk3,
Tprg1l, Rexo2, Pdk4, Nr2f6, Cdh2, Hoxd13, Abcg2, Commd10, Idh1, Pnrc2, Lamp1, Gltp, Micu2, Ostm1, Hsp90b1, Efnb2, Tgfb3, Tceal9, Psmb7, Scd1, 5830408B19Rik, Gm5526, Lyrm4, Pfn2, P4hb,
Hoxd9, Msl3, Gm3150, Ehbp1, Hoxd10, Rere, Gsn, Dhcr7, Actg2, Smarcd2, Marcksl1, Fnbp1l, Dynlt1a, Dcaf8, Tmx1, Medag, Synpo, Arl5a, Nbr1, Ctxnd1, Lgalsl, Oaz1, Macroh2a2, Pdzrn3, Gm14419,
Tma7, Twist1, Selenos, Ccdc80, Elovl5, Adpgk, Ndufs3, Eif3f, Rpn1, Shisa4, Paics, Pdcd4, Prkci, Jade1, Gm10268, Mettl9, Hacd1, Cep20, Polr3gl, Zc3h14, Wls, Cdc42ep3, Atp5f1b, Vdac3, Pbx3,
Tmem18, Rbm14, Gm10269, Stard7, Snrpe, Mbd6, Dcaf10, Prkg2, Id4, Tmed10, Mknk2, Kctd6, Hmgn2-ps1, Tmsb10, Kctd10, Gpc4, Rpl35a, Serpinh1, Arxes2, S100a4, 1110038B12Rik, Myo1h, Htra1, Lsm14b, 2610008E11Rik,
Npr3, Bmi1, Ap3s1, Uba2, GM19586, Rapgef2, Osbp, Tcf4, Rer1, Armcx2, Plpp1, Mcts1, Serf2, Hacd3, Golga7, Nrep, Sem1, Gm2710, Pacsin2, Tob1, Mecom, Cat, Rpl17, Hoxc8, Stmn1,
Psmc3, Wnt5a, Cnn2, Nek7, Nrp1, Rps29, Tomm22, LOC100044627, Ei24, GM19558, Col11a1, Dlg3, Tjp1, Col6a1, Runx2, Pebp1, Bgn, Cpt1a, Dlx2, Hmgcs1, Rpl35, Laptm4a, Fbln5, Rnase4, Neat1,
Itsn1, Capn2, Ywhaq, Gm6788, Rbbp7, Scp2, Cxxc5, Pkm, Rras2, Sfxn3, Ftl1, Nono, Loxl1, Irs1, Atp11b, Cryab, Hey2, Crlf1, Mcm4, Rpl23a, Eef2k, Emx2, Rps27a, Oxsr1, Ogn,
Cnst, Tpm4, Tmeff1, Cd248, Trim59, Idi1, Atp5mc3, Midn, Snai2, Cnn3, Pcolce, Fmnl2, Ubr5, Nyap1, Angptl7, Tshz3, Scd2, Dbi, Gm10401, Rps28, Crtap, Abracl, Myl6, Ccn3, Zfp317,
Txnip, Rilpl1, Dek, Sertad4

Set: Interleukin-1 beta_mouse_embryonic fibroblasts_GDS2641_ligand:58
Study: GDS2641
